# ADORA2A knockdown 96h A549

Organism: Homo sapiens
Source: Enrichr library L1000 Kinase and GPCR Perturbations
Set type: genes differentially expressed after knockdown, knockout, mutation or overexpression of the named gene
Resource: https://clue.io/

Up-regulated or higher (300):
ACADVL, ACKR5, ACOXL, ADAM18, ADAM3A, ADORA1, ADRA1A, ADRA2C, AGPAT3, AGRP, AIRIM, ALOX15, AMMECR1, ANKRD36BP2, ANKS1B, ANO3, ANP32CP, ARHGAP28, ARHGEF6, ASGR1, ATXN7L1, AVPR1A, AVPR2, B3GALT1, B4GALT7,
BAG5, BCAP29, BCO1, BLZF1, BMP10, BPNT1, BRSK2, BTF3P11, C14ORF56, C22orf46P, CBX4, CCAR2, CCPG1, CCT8L2, CDC42EP1, CDC73, CDKN1A, CDON, CEBPD, CELA3A, CELA3B, CEP162, CEP83, CFAP43, CINP,
CLEC16A, CMKLR2, CNOT4, CNTN5, COG5, COL19A1, CORO2B, CPLX2, CUL4A, CYLC1, CYP2A7P1, CYP2C19, CYP2R1, CYRIB, DCAF7, DDOST, DDR1-DT, DENND2B, DHODH, DHRS7B, DLGAP4, DNAI4, DNAJC28, DTWD1, DUSP21,
EDIL3, EFCAB14, ELAC1, ENTPD7, ERC2-IT1, EVI5, EXOSC1, FAM149B1, FAM182B, FAM224A, FAM90A1, FGFR3, FLT4, FOXB1, FOXD2, FRAS1, GALK2, GALR2, GAS8-AS1, GCM2, GDAP1, GDF15, GLP1R, GLRA3, GNAT3,
GNPTAB, GP6, GPALPP1, GPC5, GPR135, GPR22, GPR45, GPR6, GPR63, GPR88, GRIK1, GRIN2D, GRIP1, GUCY2C, H4C7, HARS1, HCRTR1, HES2, HLA-B, HOXA6, HOXC5, HS3ST3B1, HS6ST1, HSPA9, HTR6,
IFNA2, IFT54, IKZF1, IL12B, IL17A, IMP4, INE1, INTS1, INVS, IQCK, IQSEC2, ISG20L2, ITGB1, ITIH1, KAZN, KCNIP1, KDM5B, KIAA0087, KIR3DL3, KIRREL1, KNL1, KRTAP1-3, KRTAP4-7, KRTAP9-9, LBX1,
LILRP2, LIN37, LINC00115, LINC00588, LOC100287483, LOC100507164, LOC220077, LOC257152, LOC57399, LOC647070, LRRC19, LRRK1, LYRM2, MACROH2A1, MAML3, MAU2, MC3R, MED12, MFAP3L, MLLT1, MMP28, MSI1, MSL2, MST1L, MTAP,
MTMR10, MTNAP1, MTOR, MUSK, MYL4, MYO3A, MYO5A, MYO7B, NAA35, NCSTN, NDUFB7, NLGN4Y, NPY2R, OCLM, OR2J3, OR7C1, OR7E87P, OSBPL7, P2RY6, PARP1, PCDH11X, PCYT1B, PDE12, PDE6A, PDX1,
PGAM1, PGF, PHKA2, PIK3R3, PKD2L2, PLAC4, PLCL2, PML, POLR1F, POU3F2, PPIL6, PPIP5K1, PPP1R11, PRAMEF10, PRKN, PRND, PRO2012, PTPRT, PURG, QKI, RAB6B, RADX, RAPGEF1, RASGRP2, RBMXL2,
RFXANK, RIMS1, RNF17, RPL21, RPL28, RREB1, S1PR2, SAA3P, SAT1, SCG3, SERGEF, SERPINA3, SHH, SLC24A1, SLC25A21, SLC2A11, SLC4A10, SLC4A5, SLC7A10, SLC7A4, SLCO1C1, SMIM8, SNTG2, SP3P, SPACA1,
SPAG11B, SPATA31F2P, SPO11, ST8SIA5, STK10, STK3, SYCP2, TBC1D9B, TDRD3, TEKT2, THAP9, TIMM44, TIPARP, TM2D1, TM9SF3, TMEM53, TMEM8B, TMEM94, TMOD2, TNP2, TRBV10-2, TRIAP1, TRIM46, TRPC5, TSKS,
TTC4, TUBB4A, TYR, UBA5, UBP1, URB1, VAV1, VPS53, VPS72, WIZ, XBP1, XRCC4, ZNF154, ZNF254, ZNF345, ZNF355P, ZNF471, ZNF536, ZNF639, ZNF696, ZNF770, ZNF81, ZNF821, ZSCAN2, ZXDB

Down-regulated or lower (300):
AMIGO2 NAAA KIFC1 RELA ZNF446 RCAN2 TMEM109 CDKL2 PATZ1 H1-0 STK16 EBF2 GLRX3 HGH1 IZUMO4 CPNE7 SLC5A5 DNM1 CEMIP2 ARID4B ENDOU FOXL1 GPR162 CACYBP THOC1
AQP2 ALK HSPA1L MAP3K10 CEP85 WASHC4 NRP2 CD2BP2 MTMR1 TYMS ATAD3A SAR1A STK11 TRAPPC12 TOE1 MYO1C COPG2IT1 ZNF337 PLAA SRPK3 TRPC4AP ZNHIT3 ZBTB48 TBCE INKA2
ATP8A2 CWC25 PIWIL2 NEUROD6 MARCHF6 CDKN2D CELF3 CRY2 ZC3H3 QPCT CCN2 OXA1L CYP4F12 SLC35E2A RAD54B PRDM5 DMWD FEV ZNF771 MORN1 RPS24 ANKRD46 WDR76 DYNC1LI2 LRRFIP2
GCDH NECTIN1 URB2 DCAF15 CTNNA3 LMTK1 MBD3 TMED1 THBS3 SGPL1 MID1 GSTCD NEUROD4 HERC3 HSD17B14 RCE1 NKX6-1 SH2B1 SLC38A1 KCNA5 HJURP KIF18A AACS KCTD17 SPP2
HSPA12A CLTC NGF TIA1 PHF10 NRG1 UBXN6 KIF5C MADD LRCH1 CUL5 CRBN MYCBP2 PLIN1 MTNR1B SPHK2 TMPRSS2 CHRNA5 CD36 PICALM MYD88 CFAP74 ZNF324 TLR8 TOLLIP
CHST10 CHCHD7 ZNF532 KCTD2 ABCG4 RASSF9 GINS3 MYL7 PTPRN UTP14C ELOVL1 SAP130 PDGFRL DCPS UBR7 ME3 RUNX2 GPN3 PHTF1 ADAM20 TSR3 NDUFB1 RTCB UPB1 SCCPDH
PIGC ABHD10 FBXO22 PLEKHO2 PHAF1 KMT5A TNN ERF ADAM19 FBN1 EDAR CUZD1 DEK IPO9 KCNK7 C6orf47 MYOC EPHB2 AGBL5 C1orf35 RFC5 SLC16A4 ST8SIA4 MACROH2A2 ZNF473
SMO LOXL2 TTC12 RRM1 NKAIN1 RGS11 VWA7 GRIP2 KSR1 UNC119B ANKRD26 OSBPL10 USP39 ERN2 PORCN PTPN6 CSN3 PFKL SEPHS1 DNAJC13 ENTREP3 BAZ2B CDK13 FSHB SRC
UBR5 OTOR FAM182A KLHDC3 MTHFR JAK2 FRS3 SH3BP1 CHRNA6 KIR2DS1 DDX56 PIK3R4 ASPM SV2B APEX1 TTC21B MFAP3 TEAD3 EIF2B1 GSTM5 DNA2 TCTN3 PCBD1 RUSC1 THEMIS2
HTR5A MICU1 HNMT RECQL5 KAT8 APBB1 KIF3C GPR31 H2AC13 PAGR1 TFDP3 MAPK14 SEMA4F CLCNKB CRTC1 CASD1 PLAGL2 GSTM1 GABRG3 SNTB2 COL13A1 CAV3 SLC18A1 TCAP BASP1
RAB3D MUC3A CCDC25 PHLPP2 PSAP EML1 ZNF518A GABRR2 COX8A POP5 FOXM1 TRMU TTC39A AUNIP DPF3 LAMA1 SLC25A38 UBOX5 PBX2 RNF40 TEX261 KRT23 ROM1 RAB3A BARD1
NPTX2 EIF5 SLC6A6 MYL3 DMTN IQCB1 ATP1A3 SLC11A2 SLC43A3 FANCC ITGAE ATMIN IGHG1 ZWINT ORC2 ACTN3 KLRK1 MYBPC3 PPP1R2C PCNX2 PKLR CCT5 PIGQ C1orf159 SLC39A9
